Organism: Homo sapiens
Source: Harmonizome dataset CMAP Signatures of Differentially Expressed Genes for Small Molecules
Set type: small molecule perturbation
Association: gene-small molecule associations by differential expression of gene following small molecule perturbation
Measurement: gene expression by microarray

Increased expression (100):
- AAMDC (adipogenesis associated Mth938 domain containing)
- ACSBG1 (acyl-CoA synthetase bubblegum family member 1)
- ACSF2 (acyl-CoA synthetase family member 2)
- ADD3 (adducin 3)
- ADM (adrenomedullin)
- AHNAK2 (AHNAK nucleoprotein 2)
- AKAP12 (A-kinase anchoring protein 12)
- AKR1C3 (aldo-keto reductase family 1 member C3)
- ALDOC (aldolase, fructose-bisphosphate C)
- ANXA1 (annexin A1)
- ARL4D (ARF like GTPase 4D)
- ARMCX2 (armadillo repeat containing X-linked 2)
- ASAP3 (ArfGAP with SH3 domain, ankyrin repeat and PH domain 3)
- BAIAP3 (BAI1 associated protein 3)
- C8ORF60
- CAVIN1 (caveolae associated protein 1)
- CDKN2D (cyclin dependent kinase inhibitor 2D)
- CLGN (calmegin)
- CLMN (calmin)
- CORO1A (coronin 1A)
- CRISPLD2 (cysteine rich secretory protein LCCL domain containing 2)
- CXADR (CXADR cell adhesion molecule)
- CXCR4 (C-X-C motif chemokine receptor 4)
- CYB5R1 (cytochrome b5 reductase 1)
- CYLD (CYLD lysine 63 deubiquitinase)
- CYP46A1 (cytochrome P450 family 46 subfamily A member 1)
- DHRS2 (dehydrogenase/reductase 2)
- DLX2 (distal-less homeobox 2)
- DNAJB4 (DnaJ heat shock protein family (Hsp40) member B4)
- DNAJC12 (DnaJ heat shock protein family (Hsp40) member C12)
- DNAJC6 (DnaJ heat shock protein family (Hsp40) member C6)
- DPYSL4 (dihydropyrimidinase like 4)
- EAF2 (ELL associated factor 2)
- EFNA3 (ephrin A3)
- EFNB3 (ephrin B3)
- ELOVL4 (ELOVL fatty acid elongase 4)
- EPOR (erythropoietin receptor)
- FOLR1 (folate receptor alpha)
- FYN (FYN proto-oncogene, Src family tyrosine kinase)
- GCHFR (GTP cyclohydrolase I feedback regulator)
- GEM (GTP binding protein overexpressed in skeletal muscle)
- GFPT2 (glutamine--fructose-6-phosphate transaminase 2)
- GLCE (glucuronic acid epimerase)
- GLDC (glycine decarboxylase)
- GLRX (glutaredoxin)
- GLS (glutaminase)
- GRK5 (G protein-coupled receptor kinase 5)
- GTF2B (general transcription factor IIB)
- HEY1 (hes related family bHLH transcription factor with YRPW motif 1)
- HSD17B11 (hydroxysteroid 17-beta dehydrogenase 11)
- ITM2C (integral membrane protein 2C)
- KATNB1 (katanin regulatory subunit B1)
- LIMA1 (LIM domain and actin binding 1)
- LPCAT3 (lysophosphatidylcholine acyltransferase 3)
- LPIN1 (lipin 1)
- MAPRE2 (microtubule associated protein RP/EB family member 2)
- MLF1 (myeloid leukemia factor 1)
- MXI1 (MAX interactor 1, dimerization protein)
- NES (nestin)
- NME5 (NME/NM23 family member 5)
- NPC1 (NPC intracellular cholesterol transporter 1)
- NXN (nucleoredoxin)
- PADI3 (peptidyl arginine deiminase 3)
- PAIP2B (poly(A) binding protein interacting protein 2B)
- PBXIP1 (PBX homeobox interacting protein 1)
- PDE4DIP (phosphodiesterase 4D interacting protein)
- PI4K2A (phosphatidylinositol 4-kinase type 2 alpha)
- PIK3CD (phosphatidylinositol-4,5-bisphosphate 3-kinase catalytic subunit delta)
- PMEL (premelanosome protein)
- PRPH (peripherin)
- RGL1 (ral guanine nucleotide dissociation stimulator like 1)
- RGS2 (regulator of G protein signaling 2)
- RND1 (Rho family GTPase 1)
- RTN2 (reticulon 2)
- RUNDC3B (RUN domain containing 3B)
- SAT1 (spermidine/spermine N1-acetyltransferase 1)
- SELENOP (selenoprotein P)
- SERPINB5 (serpin family B member 5)
- SERPINB9 (serpin family B member 9)
- SERPINI1 (serpin family I member 1)
- SH3GL3 (SH3 domain containing GRB2 like 3, endophilin A3)
- SIRT4 (sirtuin 4)
- SLC30A3 (solute carrier family 30 member 3)
- ST3GAL5 (ST3 beta-galactoside alpha-2,3-sialyltransferase 5)
- STK17A (serine/threonine kinase 17a)
- STON1 (stonin 1)
- STXBP1 (syntaxin binding protein 1)
- TESC (tescalcin)
- TRIM2 (tripartite motif containing 2)
- TUFT1 (tuftelin 1)
- TXNIP (thioredoxin interacting protein)
- ULBP2 (UL16 binding protein 2)
- UNC119 (unc-119 lipid binding chaperone)
- WDR19 (WD repeat domain 19)
- WIPI1 (WD repeat domain, phosphoinositide interacting 1)
- ZCCHC14 (zinc finger CCHC-type containing 14)
- ZCCHC24 (zinc finger CCHC-type containing 24)
- ZDHHC11 (zDHHC palmitoyltransferase 11)
- ZNF10 (zinc finger protein 10)
- ZNF204P (zinc finger protein 204, pseudogene)

Decreased expression (99):
ADNP, STC2, ARHGEF16, AP5S1, ZIC1, TRMT2A, PPAN, FOXA1, GTF2IRD1, GPR87, IRX4, NRIP1, FJX1, DKK1, FHOD1, KEAP1, PTBP2, PRR15L, TRIM8, ADGRA3, YAP1, LRFN4, HIRIP3, RBM23, PLEKHO1,
UBTF, ZNF586, INHBB, POLR3B, POLR3E, ZC3H4, AKAP8, KAT2A, HOXC11, YJU2, LY6G5C, TRIB3, CBFA2T3, TMEM223, XBP1, SMG9, RASGRP1, IRX5, SMAD7, ZNHIT2, ARHGEF5, NUAK1, MSL1, GATA3, ZNF692,
FOXD1, UNKL, C9orf40, SETD1B, BRINP3, CALHM2, ACKR3, TRIM16, AKAP10, LMNB1, NR2F2, MEPCE, OSMR, NACC2, P2RY6, MYD88, CTCF, LRP8, GABPB1, RPRD2, HIVEP1, LUC7L2, SRSF4, ZNF652, IRS1,
NSD1, CCND1, ZNF787, WDR43, ZHX2, MYC, SFMBT1, TSKU, MTARC1, FOXC1, SLC29A2, TRAF5, TGFB3, POGK, SLC9A2, AMIGO2, TIMM50, TPTE, SARS2, SREK1, GRWD1, ESRP2, COIL, EGR3

Gene list: trichostatin A-7236
